Organism: Homo sapiens
Source: Harmonizome dataset LINCS L1000 CMAP Signatures of Differentially Expressed Genes for Small Molecules
Set type: small molecule perturbation
Association: gene-small molecule associations by differential expression of gene following small molecule perturbation
Measurement: gene expression by L1000 assay

Increased expression (28):
1060P11.3 ABHD4 AHNAK2 ARID5B CDH1 CHN1 CXCL3 CYP4B1 ERBB3 FZD10 GPM6B HEBP2 HSD17B11 MGP MMP10 MX2 PDGFRL PLAT RAB21 RCAN1 RGCC SCNN1A SELENOP TBC1D15 TFPI
TMX4 VAV3 XIST

Decreased expression (20):
ACTN1 AGT AZGP1 BEX1 CA2 CAPN2 CHI3L1 COL4A2 CTSS EIF1AY GATM HACD1 HMGCS1 JAG1 JMJD6 LAPTM4B MYBL1 RRS1 SLC39A14 TARP

Set: BRD-K29395450_PIK-93_BT20_3_h_3.33_um
